Supplemental, PMC5416823 (Tablesupplemental)
Homo sapiens, Enrichr library Table Mining of CRISPR Studies

Study: PMC5416823
Set type: hits from tables of published CRISPR screens

Genes (316):
ABL1, ACACA, ACACB, ACAP1, ACAP2, ACAP3, ADA, ADAP1, ADAP2, ADSL, AEBP1, AGAP1, AGAP2, AGAP3, AGFG1, AGFG2, ANK2, ARAP1, ARAP2, ARFGAP1, ARFGAP2, ARFGAP3, ARG1, ARHGAP26, ARID1A,
ASAP1, ASAP2, ASAP3, ASTN2, ATAD2, ATG4B, ATG4C, ATG4D, ATM, ATP10A, ATP10D, ATP1B1, AURKA, AURKB, AUTS2, BBC3, BCKDK, BCL11A, BCL2L11, BCL9, BHLHE40, BMF, BMX, BNC2, BPTF,
BRD2, BRD3, BTK, CACNA1C, CACNA1H, CACNA2D3, CASP3, CASP8, CBX4, CD37, CDH13, CDH23, CDK1, CDK2, CDK6, CDKL5, CEBPA, CEBPB, CFLAR, CHD7, CHD8, CHN1, CHRNA7, CNTN4, CNTNAP2,
CRP, CSTF2T, DHCR7, DHFR, DIP2C, DISC1, DIXDC1, DLL1, DOT1L, DPP4, DST, DVL1, DYRK1A, EBF1, ECM2, EFCAB5, EFR3A, EN2, EPHA4, EPHB2, ERBB4, ETS1, ETS2, ETV4, FADD,
FBXW7, FGFR1, FMR1, FOXC2, FOXO1, FOXP1, FOXP2, GABRB3, GADD45B, GALNT18, GAS6, GATA3, GFRA2, GIMAP8, GIT2, GLS2, GRIK2, GRIN2B, GSK3A, GSK3B, GTF2I, GTF2IRD1, HAVCR2, HDAC1, HDAC2,
HDAC6, HDAC8, HELB, HMGA1, HMGB1, HOXA1, HRK, HSP90AB1, HSPA1A, IDH1, IGF2, IL2, ITGB3, ITK, JAZF1, KAT2A, KATNAL2, KCTD13, KDM4B, KDM6B, KDR, KIF11, KMT2D, KMT2E, KMT5B,
KRT18, LAMB1, LAMC3, LIG4, LIMK1, LMTK3, LRP2, MAD2L2, MAPK7, MBD5, MECP2, MED13L, MEF2C, MFRP, MMP14, MS4A1, MSN, MTHFS, MVP, MYH9, NCKAP1, NCKAP5L, NFE2L2, NFIA, NLGN3,
NR3C2, NRXN1, NTNG1, OCRL, P4HA1, P4HA2, P4HA3, P4HB, PALB2, PARP1, PARP2, PAX7, PCDHA12, PCOLCE, PDGFRA, PDGFRB, PDHA1, PHF2, PIAS1, PIM1, PIM2, PIM3, PLK1, PLK2, PLK3,
PLK4, PMAIP1, POGZ, PON1, PPP1R12A, PPP1R12B, PRKACA, PRKCA, PRKCB, PRKCD, PRKD1, PRKDC, PROM1, PROX1, PTCHD1, PTK2, PTK2B, PWWP2B, RABGGTA, RACK1, RAD21L1, RAD51, RAI1, RB1CC1, RBFOX1,
RDH5, RELN, RIMS1, RIPK3, RNF31, RO60, RORC, RTN1, RUNX1, SCAND1, SCN1A, SCN2A, SCUBE2, SEMA5A, SETBP1, SETD2, SF3B1, SFMBT1, SGK3, SHANK1, SHANK2, SHANK3, SLC16A1, SLC25A39, SLC2A4,
SLC9A1, SLC9A6, SMAP1, SMAP2, SMG1, SMO, SNAI2, SNCG, SOCS3, SPATA13, SRC, SREBF2, STAT5A, SUV39H1, SYK, TAFAZZIN, TAOK2, TBC1D23, TBR1, TBX1, TBX3, TCF4, TCF7L2, TCOF1, TGFBR2,
THSD7A, TM4SF19, TMLHE, TNFRSF13B, TNFRSF13C, TNFRSF17, TNFRSF18, TNFRSF25, TNFSF13, TNFSF13B, TNRC18, TOP1, TOPORS, TP53, TRERF1, TRIM17, TRIP12, TRPS1, TSC1, TSC2, TUBGCP4, UBA2, UBE2I, UBE3A, UBE3B,
UBN2, UBR5, UHRF2, UNC80, USP7, VCP, VEGFC, WDFY3, WEE1, XIAP, XRCC5, XRN2, ZBTB20, ZFYVE26, ZMYND11, ZNF18
